Organism: Homo sapiens
Source: Harmonizome dataset NIBR DRUG-seq U2OS MoA Box Gene Expression Profiles
Set type: drug perturbation
Association: gene-drug perturbation associations by differential expression of gene following drug perturbation
Measurement: gene expression by RNA-seq

Increased expression (11):
- RPS18 (ribosomal protein S18)
- TIMM8B (translocase of inner mitochondrial membrane 8 homolog B)
- ELOB (elongin B)
- RPLP2 (ribosomal protein lateral stalk subunit P2)
- RPS15 (ribosomal protein S15)
- RPL35 (ribosomal protein L35)
- ATP5ME (ATP synthase membrane subunit e)
- MRPL52 (mitochondrial ribosomal protein L52)
- POLR2L (RNA polymerase II, I and III subunit L)
- LSM7 (LSM7 homolog, U6 small nuclear RNA and mRNA degradation associated)
- MYL2 (myosin light chain 2)

Decreased expression (2):
- NTM (neurotrimin)
- SPAST (spastin)

Gene set: AE-42-HT01_1uM
Dose=1uM, Ibudilast, Mediator Release Inhibitors;Leukotriene CysLT1 (LTD4) Antagonists;Phosphodiesterase Inhibitors;TLR4 (LPS) Receptor Antagonists targeting PDE4A, PDE4B, PDE4C, PDE4D, TLR4, CYSLTR1 (Novartis, 3671)
Link: https://pubchem.ncbi.nlm.nih.gov/compound/3671
